Irinotecan (hydrochloride)_BT-474
Homo sapiens, Harmonizome dataset Tahoe Therapeutics Tahoe 100M Perturbation Atlas

Irinotecan (hydrochloride) perturbation in BT-474 cell line (Tahoe Therapeutics)

Set type: drug perturbation
Association: gene-drug perturbation associations by differential expression of gene following drug perturbation
Measurement: gene expression by RNA-seq

Increased expression (100):
CEP250, ACSS2, ZMYND8, HMGCS1, SRCIN1, MYH9, SRRM2, PLEC, LASP1, LUC7L3, FBXL20, MLLT6, HSPA8, MDM2, VEGFA, ERBB2, PRRC2B, LOC112694756, GRB7, DSTN, STARD3, GSE1, PPIA, PNN, GRB10,
MUC6, FASN, PBX1, NCOR2, MSI2, GARS1, NCOA3, KIF16B, KRT18, EIF4H, BRD4, AKAP9, RNF19A, RBM25, FADS2, NACA, SETD5, KRT7, GSDMB, RAB6A, AARS1, TAF15, P4HB, CWC25, GOLGA2,
YAP1, ANKRD11, TAPBP, SHB, YEATS2, SF1, RPRD2, PPP1R9B, LRRC59, SREBF2, SLC22A23, FOXO3, ACTG1, DHFR, MIDEAS, SET, PPP1R15A, SRSF5, KMT2E, PACSIN2, YPEL2, ILF3, PRRC2A, POLR2A, EIF4G1,
SHROOM3, TRA2B, ESYT2, KIAA1217, TPD52, GNPDA1, TNFRSF10B, NDRG1, UNC13B, SYNE2, MYO10, HNRNPA2B1, LRRFIP1, PPME1, RPL3, VMP1, FAM168A, PPM1D, KIF1A, DYNC1H1, BRD2, HDGF, CHD3, TNFAIP2, ATP9A

Decreased expression (100):
- HSPA5 (heat shock protein family A (Hsp70) member 5)
- ASPH (aspartate beta-hydroxylase)
- RPL23 (ribosomal protein L23)
- CCND1 (cyclin D1)
- FTH1 (ferritin heavy chain 1)
- YWHAB (tyrosine 3-monooxygenase/tryptophan 5-monooxygenase activation protein beta)
- GAPDH (glyceraldehyde-3-phosphate dehydrogenase)
- SMYD3 (SET and MYND domain containing 3)
- CALM1 (calmodulin 1)
- CDK12 (cyclin dependent kinase 12)
- SLC38A1 (solute carrier family 38 member 1)
- THSD4 (thrombospondin type 1 domain containing 4)
- MT2A (metallothionein 2A)
- TRPS1 (transcriptional repressor GATA binding 1)
- CATSPERB (catsper channel auxiliary subunit beta)
- NTN4 (netrin 4)
- RARRES1 (retinoic acid receptor responder 1)
- SERPINB4 (serpin family B member 4)
- SERPINB3 (serpin family B member 3)
- RIMS2 (regulating synaptic membrane exocytosis 2)
- RPS6KA3 (ribosomal protein S6 kinase A3)
- MYOF (myoferlin)
- PARP14 (poly(ADP-ribose) polymerase family member 14)
- ATP1B1 (ATPase Na+/K+ transporting subunit beta 1)
- ARL6IP1 (ARL6 interacting reticulophagy regulator 1)
- RPL19 (ribosomal protein L19)
- TMSB10 (thymosin beta 10)
- PTPRK (protein tyrosine phosphatase receptor type K)
- PTMA (prothymosin alpha)
- SCD (stearoyl-CoA desaturase)
- S100A9 (S100 calcium binding protein A9)
- UBC (ubiquitin C)
- CALM2 (calmodulin 2)
- AHNAK (AHNAK nucleoprotein)
- TMEM123 (transmembrane protein 123)
- SERPINA3 (serpin family A member 3)
- EXT1 (exostosin glycosyltransferase 1)
- FNDC3A (fibronectin type III domain containing 3A)
- MYL12A (myosin light chain 12A)
- NRIP1 (nuclear receptor interacting protein 1)
- LMAN1 (lectin, mannose binding 1)
- OSMR (oncostatin M receptor)
- LDHA (lactate dehydrogenase A)
- STAT1 (signal transducer and activator of transcription 1)
- ITGA2 (integrin subunit alpha 2)
- CANX (calnexin)
- ASCC3 (activating signal cointegrator 1 complex subunit 3)
- IFIH1 (interferon induced with helicase C domain 1)
- SDC4 (syndecan 4)
- ANKRD36C (ankyrin repeat domain 36C)
- TXNRD1 (thioredoxin reductase 1)
- HSP90AA1 (heat shock protein 90 alpha family class A member 1)
- SP100 (SP100 nuclear body protein)
- STAU1 (staufen double-stranded RNA binding protein 1)
- ANXA2 (annexin A2)
- S100A8 (S100 calcium binding protein A8)
- CYP1B1 (cytochrome P450 family 1 subfamily B member 1)
- S100A6 (S100 calcium binding protein A6)
- ENO1 (enolase 1)
- MYL12B (myosin light chain 12B)
- DDX5 (DEAD-box helicase 5)
- DSG2 (desmoglein 2)
- IER3 (immediate early response 3)
- PHLDB2 (pleckstrin homology like domain family B member 2)
- AREG (amphiregulin)
- PATJ (PATJ crumbs cell polarity complex component)
- RPL12 (ribosomal protein L12)
- DNAH14 (dynein axonemal heavy chain 14)
- ADARB1 (adenosine deaminase RNA specific B1)
- ITGB6 (integrin subunit beta 6)
- SLC12A2 (solute carrier family 12 member 2)
- CEACAM6 (CEA cell adhesion molecule 6)
- HIF1A (hypoxia inducible factor 1 subunit alpha)
- RPL34 (ribosomal protein L34)
- TUBB (tubulin beta class I)
- NF1 (neurofibromin 1)
- HSP90B1 (heat shock protein 90 beta family member 1)
- ZNF217 (zinc finger protein 217)
- IFI6 (interferon alpha inducible protein 6)
- TPT1 (tumor protein, translationally-controlled 1)
- GNB1 (G protein subunit beta 1)
- SBF2 (SET binding factor 2)
- RPS27A (ribosomal protein S27a)
- RAD21 (RAD21 cohesin complex component)
- HMGB1 (high mobility group box 1)
- RPS24 (ribosomal protein S24)
- CCNI (cyclin I)
- IGFBP5 (insulin like growth factor binding protein 5)
- S100A7 (S100 calcium binding protein A7)
- CLTC (clathrin heavy chain)
- ITGB1 (integrin subunit beta 1)
- ARHGAP32 (Rho GTPase activating protein 32)
- SEMA3C (semaphorin 3C)
- ACTR2 (actin related protein 2)
- ZNFX1 (zinc finger NFX1-type containing 1)
- DUSP16 (dual specificity phosphatase 16)
- GATA3 (GATA binding protein 3)
- AHR (aryl hydrocarbon receptor)
- INPP4B (inositol polyphosphate-4-phosphatase type II B)
- JUN (Jun proto-oncogene, AP-1 transcription factor subunit)
